Organism: Homo sapiens
Source: Enrichr library L1000 Kinase and GPCR Perturbations
Set type: genes differentially expressed after knockdown, knockout, mutation or overexpression of the named gene
Resource: https://clue.io/

Up-regulated or higher (300):
ABHD6, ABL2, ACADL, ACOT9, ACTA1, ACTN1, ADCYAP1R1, ADI1, ADORA1, AGAP2, ALLC, ANXA7, ARFGAP1, ARL2, ATP2B3, ATP6AP2, ATP9B, ATRX, ATXN3, BAIAP2, BMP1, BNIP2, C11orf58, C1QTNF3, CAB39L,
CACNA1B, CACNB1, CAMK2B, CBX3, CC2D1A, CCDC106, CCDC28A, CCDC40, CCDC81, CCDC87, CCDC88A, CDH16, CDH8, CDK5R2, CDKL3, CDKN2A-AS1, CEBPZ, CHRNB1, CHRNB2, CHRND, COA1, COL11A1, COX6A2, CPM, CRACDL,
CRP, CSNK1G1, CXCR2, CYP4F2, DAPK1, DDX42, DECR1, DGCR6L, DHX16, DIP2C, DMXL2, DNAJC13, DNTTIP2, DSN1, E2F2, EEA1, EEF1G, EFCAB6, EGFR, EIF2B5, ENTPD2, ENTREP2, EVI5, FAM13A, FAM215A,
FARS2, FDFT1, FGF8, FGFR4, FMO5, FOXC2, FOXL1, FRMD4A, FXYD7, GADD45A, GADD45GIP1, GAPDHS, GDF11, GDNF, GGA1, GNL3LP1, GOLGA8B, GOSR1, GPATCH8, GPC1, GRB2, GRK4, GTF2F2, H2AC13, HABP4,
HACL2, HAUS5, HCN2, HGC6.3, HLA-A, HLA-C, HNMT, HNRNPC, HOXA6, HOXC8, HOXD9, HRH1, HTR1A, HTR7, HYDIN, ICAM1, IGF2-AS, IK, IL18BP, INHBA, IRAK3, ITPKA, IZUMO4, JMJD6, KATNIP,
KIF3A, KLF17P1, KLHL3, KRT19P2, KRT3, LARP4B, LILRA4, LIPA, LMAN1, LMO1, LOC100131825, LOC100272228, LOC100287590, LOC400084, LOC440792, LPAR4, LPCAT1, LRFN3, LRRC23, LRRC61, LSR, MAFK, MAGT1, MAMLD1, MAP1LC3C,
MAP2K5, MAPK11, MAPK8IP3, MAPKBP1, MAPRE3, MAST3, MBL1P, MGAT5, MKRN3, MORN1, MRPL41, MRPL52, MRTFA, MSH3, MTHFD2L, MVP, MYDGF, MYO10, NBR2, NEFM, NFATC3, NFYA, NGB, NOP14-AS1, NOVA2,
NPY6RP, NSUN6, NTHL1, NUDT7, OR2S2, OSBPL11, PAPPA, PCGF2, PCYT1B, PDCD11, PDIA2, PFDN6, PFKFB3, PHGDH, PIDD1, PIGG, PKNOX1, PLLP, PNPLA2, PNPLA6, POFUT1, POLR2F, PPARD, PPP1CA, PREP,
PSMD9, PTCH2, PTGFR, PTPN12, QPCTL, QRICH1, RAB6B, RAB7A, RALGDS, RALGPS1, RAP1GAP, RBM12B, RBM6, RBMXL2, RFX1, RGR, RIBC2, RNF8, RPL15, RPL19, RPLP2, RPN1, RPS13, RRAD, RSPH14,
RUNX1, SAA4, SATB1, SCN2B, SCNN1D, SDHA, SEMA3C, SLC12A5, SLC13A3, SLC16A5, SLC16A8, SLC1A2, SLC22A7, SLC26A1, SLC35F6, SLC9A8, SLCO1A2, SMOX, SPR, SSTR1, SSTR5, STAM2, STK3, STXBP2, STXBP5L,
SYN1, SYNJ2BP, SYT17, SYT5, TAF7L, TAS2R4, TBC1D2, TCF12, TDP2, TGFA, THADA, TIMM22, TJP1, TLR4, TMEM212, TMEM59L, TMUB2, TNFRSF13B, TNS4, TOP3A, TSC22D3, TSGA10, TTLL12, TUBB4A, TUBB7P,
TUBGCP2, TULP2, UBE2D1, UBE2D3, UFM1, ULK2, UPF3B, UPK3B, USP9X, VCP, VGLL1, WAPL, WASL, WDFY3, WIZ, WWC3, ZFR2, ZHX3, ZNF143, ZNF177, ZNF280D, ZNF324B, ZNF419, ZNF556, ZSCAN9

Down-regulated or lower (300):
ABCC2, ABCD1, ACHE, ACTG1, ACTL8, ADAM18, ADAMTSL4, AGGF1, AGO2, AKIRIN2-AS1, ALK, AMELY, ANAPC1, ANK1, ANKRD11, ANKRD34C, AP2A2, APOO, ARID5B, ASIC2, ATAD5, ATP5MJ, ATP6V0A2, ATP8B2, BCAP29,
BLCAP, BLZF1, BRMS1, BTRC, BUB1, BZW2, C3orf36, C5, CA5B, CABP5, CABYR, CADPS, CBLC, CCNF, CCNT2, CDC20, CDC25C, CDC6, CDC7, CEP76, CHMP6, CHRNA10, CLCN3, CLTC, CMAS,
CMC2, CNOT2, CNTN1, COL8A1, COLEC10, COQ4, CORO7, CPB1, CPSF4, CPT2, CRMP1, CRYGD, CTAGE1, CYB561, CYP4A22, DARS2, DCAF17, DELEC1, DEPDC5, DGKD, DHX34, DIAPH3, DKK3, DLD, DNA2,
DNM1L, DRG2, DSCC1, DSCR4, E2F5, EDC3, EDRF1, EED, EEF1A1, ELMO1, ELSPBP1, ENAH, ENDOU, EPB41L4B, ERBB2, ERH, EXT2, EXTL3, FAM153A, FANCI, FASTKD2, FGF7, FLJ20712, FMO6P, FOXE3,
FOXN1, FOXN3-AS2, FRMPD4, FUBP1, GABRR1, GET3, GLRA1, GNAT3, GP5, GP6, GPC5, GPR52, GSC2, GUCA1B, GYPA, GYPB, HAND1, HCRTR1, HDHD5, HECTD3, HOMER2, HTR1D, HTR1E, IFNA1, IL12A,
JAK2, KCNC2, KIAA0509, KIF1C, KIR2DS1, KIR2DS2, KLHL11, KLRD1, KRT35, KRTAP1-3, KRTAP2-4, KRTAP4-7, LGALS13, LGSN, LINS1, LMOD1, LOC100127886, LOC282997, LOC284244, LOC441601, LRRC41, LYSET, MADD, MAGEB1, MAGEL2,
MAPK8IP2, MAS1, MATR3, MCHR1, MIIP, MOAP1, MPC2, MRPS16, MRPS2, MSH6, MUC8, MVD, MYBPC1, NCKIPSD, NCLN, NDUFS4, NLE1, NOC4L, NOL12, NRP2, NTN1, NUCB2, NUP205, NUP85, OGFOD1,
OR12D2, OR1D2, OR1G1, OR7E24, OTOF, PACSIN2, PAOX, PDPR, PFDN5, PFKFB2, PGAP6, PHACTR4, PHC3, PHEX, PIGC, PIN1, PLEKHJ1, PLEKHM2, PLK4, PLP2, POLG2, POLR2C, POLR2L, POMGNT1, PPEF2,
PPIA, PPIL2, PRKAB1, PROP1, PRPF40A, PRR13, PSMA5, PTDSS2, PTGIS, PTPRC, PTPRJ, PVRIG, RAD54B, RASSF8, RBM12B-AS1, RBMX, RET, RFC5, RFPL3S, RIC3, RINT1, RNF185, RPH3A, RPL23A, RPL32,
RPL41, RPLP0, RPS12, RPS14, RPS15A, RPS18, RPS19, RPS24, RPS3, RREB1, RRN3, SAP130, SCAF11, SCN11A, SDHD, SDR39U1, SEC31B, SERINC3, SERPINB6, SLC30A10, SLC5A4, SMU1, SNRNP40, SNTB2, SNX6,
SOS2, SOX30, SPACA1, SPATA31C2, SRBD1, SRD5A2, SRM, ST8SIA2, TAF13, TAS2R16, TASOR, TBR1, TCP10L3, TEDC2, TESMIN, TGOLN2, THAP7, TIMM8A, TINF2, TLE1, TM9SF1, TMEM238L, TMEM50A, TMPRSS4, TNFSF8,
TOMM22, TPO, TRAFD1, TRAPPC3, TRMT61A, TTLL4, UROS, VENTXP1, WNT10B, XPNPEP1, XYLB, YTHDC2, ZBTB5, ZFY, ZMYM3, ZNF174, ZNF184, ZNF286A, ZNF362, ZNF467, ZNF586, ZNF609, ZNF695, ZNF74, ZNF768

Gene set: CELSR3 knockdown 96h PC3
